Organism: Homo sapiens
Source: Harmonizome dataset Tahoe Therapeutics Tahoe 100M Perturbation Atlas
Set type: drug perturbation
Association: gene-drug perturbation associations by differential expression of gene following drug perturbation
Measurement: gene expression by RNA-seq

Increased expression (100):
- FTH1 (ferritin heavy chain 1)
- PDE4D (phosphodiesterase 4D)
- ROBO2 (roundabout guidance receptor 2)
- THSD4 (thrombospondin type 1 domain containing 4)
- FNDC3B (fibronectin type III domain containing 3B)
- PITPNC1 (phosphatidylinositol transfer protein cytoplasmic 1)
- SMOC1 (SPARC related modular calcium binding 1)
- SAMD4A (sterile alpha motif domain containing 4A)
- GBE1 (1,4-alpha-glucan branching enzyme 1)
- DOCK4 (dedicator of cytokinesis 4)
- IGFBP3 (insulin like growth factor binding protein 3)
- ARHGAP26 (Rho GTPase activating protein 26)
- KYNU (kynureninase)
- SHANK2 (SH3 and multiple ankyrin repeat domains 2)
- ARIH1 (ariadne RBR E3 ubiquitin protein ligase 1)
- PHLDB2 (pleckstrin homology like domain family B member 2)
- SOD2 (superoxide dismutase 2)
- EGFR (epidermal growth factor receptor)
- DOCK5 (dedicator of cytokinesis 5)
- IMMP2L (inner mitochondrial membrane peptidase subunit 2)
- FLNB (filamin B)
- COPA (coat protein complex I subunit alpha)
- HLA-B (major histocompatibility complex, class I, B)
- FLNA (filamin A)
- ALCAM (activated leukocyte cell adhesion molecule)
- HIVEP2 (HIVEP zinc finger 2)
- FMNL2 (formin like 2)
- AGAP1 (ArfGAP with GTPase domain, ankyrin repeat and PH domain 1)
- PYGL (glycogen phosphorylase L)
- ATXN1 (ataxin 1)
- ZSWIM6 (zinc finger SWIM-type containing 6)
- CMIP (c-Maf inducing protein)
- RAD51B (RAD51 paralog B)
- FOS (Fos proto-oncogene, AP-1 transcription factor subunit)
- SIPA1L1 (signal induced proliferation associated 1 like 1)
- BASP1 (brain abundant membrane attached signal protein 1)
- P4HB (prolyl 4-hydroxylase subunit beta)
- TBC1D8 (TBC1 domain family member 8)
- UTRN (utrophin)
- GOLGA4 (golgin A4)
- EHBP1 (EH domain binding protein 1)
- PTPRM (protein tyrosine phosphatase receptor type M)
- KCNMA1 (potassium calcium-activated channel subfamily M alpha 1)
- RAB7A (RAB7A, member RAS oncogene family)
- UBASH3B (ubiquitin associated and SH3 domain containing B)
- HERC4 (HECT and RLD domain containing E3 ubiquitin protein ligase 4)
- MYO1E (myosin IE)
- PTPRG (protein tyrosine phosphatase receptor type G)
- EXT1 (exostosin glycosyltransferase 1)
- NDRG1 (N-myc downstream regulated 1)
- TAF15 (TATA-box binding protein associated factor 15)
- LPP (LIM domain containing preferred translocation partner in lipoma)
- EPAS1 (endothelial PAS domain protein 1)
- VCL (vinculin)
- ITGA2 (integrin subunit alpha 2)
- TGM2 (transglutaminase 2)
- USP34 (ubiquitin specific peptidase 34)
- GOLGB1 (golgin B1)
- ASAP1 (ArfGAP with SH3 domain, ankyrin repeat and PH domain 1)
- VPS13B (vacuolar protein sorting 13 homolog B)
- SFTPA2 (surfactant protein A2)
- NHS (NHS actin remodeling regulator)
- NFAT5 (nuclear factor of activated T cells 5)
- KRT18 (keratin 18)
- TBC1D5 (TBC1 domain family member 5)
- GLIS3 (GLIS family zinc finger 3)
- DST (dystonin)
- TRIO (trio Rho guanine nucleotide exchange factor)
- TPM1 (tropomyosin 1)
- FHIT (fragile histidine triad diadenosine triphosphatase)
- PMEPA1 (prostate transmembrane protein, androgen induced 1)
- MAML3 (mastermind like transcriptional coactivator 3)
- MGAT5 (alpha-1,6-mannosylglycoprotein 6-beta-N-acetylglucosaminyltransferase)
- AKAP9 (A-kinase anchoring protein 9)
- WWOX (WW domain containing oxidoreductase)
- HLA-A (major histocompatibility complex, class I, A)
- FOSB (FosB proto-oncogene, AP-1 transcription factor subunit)
- CALD1 (caldesmon 1)
- INTS6 (integrator complex subunit 6)
- KMT2C (lysine methyltransferase 2C)
- HMGA2 (high mobility group AT-hook 2)
- MACF1 (microtubule actin crosslinking factor 1)
- TANC2 (tetratricopeptide repeat, ankyrin repeat and coiled-coil containing 2)
- NF1 (neurofibromin 1)
- RABGEF1 (RAB guanine nucleotide exchange factor 1)
- PRELID2 (PRELI domain containing 2)
- EFNA1 (ephrin A1)
- PRKCA (protein kinase C alpha)
- ANGPTL4 (angiopoietin like 4)
- IL6 (interleukin 6)
- MED13 (mediator complex subunit 13)
- WAC (WW domain containing adaptor with coiled-coil)
- LOC102724023 (glutamine amidotransferase class 1 domain containing 3B)
- PDE10A (phosphodiesterase 10A)
- CDC42BPA (CDC42 binding protein kinase alpha)
- PATJ (PATJ crumbs cell polarity complex component)
- BRD2 (bromodomain containing 2)
- SLC39A14 (solute carrier family 39 member 14)
- MTHFD1L (methylenetetrahydrofolate dehydrogenase (NADP+ dependent) 1 like)
- SCFD1 (sec1 family domain containing 1)

Decreased expression (100):
- GAPDH (glyceraldehyde-3-phosphate dehydrogenase)
- VIM (vimentin)
- TMSB10 (thymosin beta 10)
- MT2A (metallothionein 2A)
- TXNRD1 (thioredoxin reductase 1)
- HSP90AA1 (heat shock protein 90 alpha family class A member 1)
- PTMA (prothymosin alpha)
- RPL23 (ribosomal protein L23)
- FTL (ferritin light chain)
- RPS27A (ribosomal protein S27a)
- GRAMD1B (GRAM domain containing 1B)
- TM4SF1 (transmembrane 4 L six family member 1)
- HSP90AB1 (heat shock protein 90 alpha family class B member 1)
- UBC (ubiquitin C)
- HSP90B1 (heat shock protein 90 beta family member 1)
- NPM1 (nucleophosmin 1)
- FGB (fibrinogen beta chain)
- ITGB1 (integrin subunit beta 1)
- TOP2A (DNA topoisomerase II alpha)
- HSPA5 (heat shock protein family A (Hsp70) member 5)
- RPL19 (ribosomal protein L19)
- ENO1 (enolase 1)
- RPS12 (ribosomal protein S12)
- LANCL1 (LanC like glutathione S-transferase 1)
- RPL4 (ribosomal protein L4)
- RAD21 (RAD21 cohesin complex component)
- RPS4Y1 (ribosomal protein S4 Y-linked 1)
- PABPC1 (poly(A) binding protein cytoplasmic 1)
- PKM (pyruvate kinase M1/2)
- EIF1 (eukaryotic translation initiation factor 1)
- RPLP1 (ribosomal protein lateral stalk subunit P1)
- DYNC1H1 (dynein cytoplasmic 1 heavy chain 1)
- ACTG1 (actin gamma 1)
- PDIA6 (protein disulfide isomerase family A member 6)
- RTN4 (reticulon 4)
- NQO1 (NAD(P)H quinone dehydrogenase 1)
- CXCL8 (C-X-C motif chemokine ligand 8)
- S100A6 (S100 calcium binding protein A6)
- RPL8 (ribosomal protein L8)
- RPL36 (ribosomal protein L36)
- HNRNPA2B1 (heterogeneous nuclear ribonucleoprotein A2/B1)
- EIF4A1 (eukaryotic translation initiation factor 4A1)
- CAVIN1 (caveolae associated protein 1)
- YBX1 (Y-box binding protein 1)
- CFLAR (CASP8 and FADD like apoptosis regulator)
- RPL26 (ribosomal protein L26)
- ANLN (anillin, actin binding protein)
- PFDN2 (prefoldin subunit 2)
- RPS29 (ribosomal protein S29)
- HSPA8 (heat shock protein family A (Hsp70) member 8)
- RPS8 (ribosomal protein S8)
- RACK1 (receptor for activated C kinase 1)
- MKI67 (marker of proliferation Ki-67)
- ARL6IP1 (ARL6 interacting reticulophagy regulator 1)
- RPS3 (ribosomal protein S3)
- EEF1G (eukaryotic translation elongation factor 1 gamma)
- CALM2 (calmodulin 2)
- IER3 (immediate early response 3)
- TPD52 (tumor protein D52)
- CCT5 (chaperonin containing TCP1 subunit 5)
- RPL7 (ribosomal protein L7)
- MYL6 (myosin light chain 6)
- MYL12B (myosin light chain 12B)
- RPL5 (ribosomal protein L5)
- TNPO1 (transportin 1)
- TPM3 (tropomyosin 3)
- ANXA2 (annexin A2)
- CYP1B1 (cytochrome P450 family 1 subfamily B member 1)
- AP2B1 (adaptor related protein complex 2 subunit beta 1)
- CANX (calnexin)
- TFPI2 (tissue factor pathway inhibitor 2)
- PRKDC (protein kinase, DNA-activated, catalytic subunit)
- RPS25 (ribosomal protein S25)
- RPL30 (ribosomal protein L30)
- RHEB (Ras homolog, mTORC1 binding)
- RPS21 (ribosomal protein S21)
- CCT8 (chaperonin containing TCP1 subunit 8)
- RPS19 (ribosomal protein S19)
- SLC38A1 (solute carrier family 38 member 1)
- XRCC5 (X-ray repair cross complementing 5)
- AHNAK (AHNAK nucleoprotein)
- RPS5 (ribosomal protein S5)
- YWHAE (tyrosine 3-monooxygenase/tryptophan 5-monooxygenase activation protein epsilon)
- PCBP2 (poly(rC) binding protein 2)
- SLC38A2 (solute carrier family 38 member 2)
- NAMPT (nicotinamide phosphoribosyltransferase)
- NUSAP1 (nucleolar and spindle associated protein 1)
- KIF5B (kinesin family member 5B)
- EIF3H (eukaryotic translation initiation factor 3 subunit H)
- USP3 (ubiquitin specific peptidase 3)
- CYRIB (CYFIP related Rac1 interactor B)
- NAP1L1 (nucleosome assembly protein 1 like 1)
- TMEM123 (transmembrane protein 123)
- ANKRD28 (ankyrin repeat domain 28)
- RPL35A (ribosomal protein L35a)
- SRP14 (signal recognition particle 14)
- RPL12 (ribosomal protein L12)
- HMGB1 (high mobility group box 1)
- WDR43 (WD repeat domain 43)
- TAF1D (TATA-box binding protein associated factor, RNA polymerase I subunit D)

Gene set: Sodium Salicylate_NCI-H2030
Sodium Salicylate perturbation in NCI-H2030 cell line (Tahoe Therapeutics)
